Gene set: NME6
Species: Homo sapiens
Database: Harmonizome dataset LINCS L1000 CMAP CRISPR Knockout Consensus Signatures
Description: NME/NM23 nucleoside diphosphate kinase 6. Nucleoside diphosphate (NDP) kinases (EC 2.7.4.6), such as NME6, are ubiquitous enzymes that catalyze transfer of gamma-phosphates, via a phosphohistidine intermediate, between nucleoside and dioxynucleoside tri- and diphosphates (Mehus et al., 1999 [PubMed 10453732]).[supplied by OMIM, Jul 2010] (NCBI Entrez Gene Database, 10201)
Link: https://ncbi.nlm.nih.gov/gene/10201
Set type: gene perturbation
Association: gene-gene associations by differential expression of gene A following perturbation of gene B
Measurement: gene expression by L1000 assay

Increased expression (249):
SERPINA1, GLUL, FGFR3, CD9, COL1A2, NEAT1, CLDN10, IGFBP5, H1-0, IL6ST, CFI, LCN2, ITGA6, APOA2, LEF1, MYH10, SIRT3, RAD23B, DNAJA3, ESR1, GNAS, STK24, HACD3, PEG3, GPC3,
FUCA1, AHCYL1, TFF1, RBMS1, GOLM1, AHSG, CTSB, DHRS2, SNX5, AGR2, SLC16A1, CDS1, CNTN1, XIC, CANX, DDX21, IFRD2, RHOBTB3, SCD5, IARS2, NBPF10, SERPINA3, PLBD1, NHERF1, NRGN,
AFP, INSR, PNN, MREG, BST2, TNS3, CHPT1, MAN2A1, FAM120A, MAGEA3, TERF2, APOA1, PDIA3, TRPS1, APOB, ALB, TSPAN5, ABHD2, PDE8B, MAOB, ETS1, OPHN1, AKR1C3, SLC35D1, IPO7,
MET, MAFB, SPRR3, CUX1, EMP1, FBXO21, FABP7, IRS1, ENC1, COL6A1, VPREB3, EZR, C3, F13A1, GASK1B, MAP4K4, HLA-DMB, CDC42, APBB2, MYOF, CTSZ, SCARB2, EIF5A, TBL1X, BAG3,
ITPKB, MMP7, SERPINA5, PITX1, SLC24A3, GALNT12, AGT, STC2, PGD, DLST, TRAM1, EIF2S3, TFDP1, AKAP1, ABAT, MGP, TMT1A, BTBD3, WSB1, GNAQ, CSRP3, PRRX1, EHBP1, RCN2, COBL,
MTUS1, LMO2, HK2, BAALC, NQO1, ELP1, TMBIM1, TMPRSS4, FOXF1, KLF9, TMEM243, SLC7A11, WASF2, DCPH1, FN1, F3, ITIH2, CIAO3, SLC1A3, NDP, CD79B, DOCK9, SCD, PDGFRA, APOC3,
RMND1, ZNF423, GLG1, FOXG1, HOXB6, DLK1, SERINC5, SOD2, C7, S100A12, HEY1, ATAD2, SYK, HAMP, TYRO3, RETREG1, GABRE, HDDC2, TPM4, EIF6, BEX1, GBP2, CRK, TMPRSS11E, DGKD,
DDR2, PAX5, LIMS1, PFKFB3, CAMP, PLLP, CUL1, DDX17, PRPF4, MLXIP, GDE1, LMNB1, PXDN, PIK3R4, STK39, HIPK3, SULT1A1, NOTCH2, CAPRIN1, PLPBP, GPR37, PCYOX1, WAC, LRIG1, SMARCA1,
DHRS3, SAT1, KANK1, GREB1, SRSF1, RASGRP1, SET, PRKAR2A, AUTS2, ADAM28, AK4, S100A9, SLC2A3, PAX6, ZC3H13, ATP9A, CTSV, ZCCHC14, NAV2, ARHGAP32, KIF14, RDX, P2RX5, CHST15, TPD52L1,
CPS1, F7, SORL1, VSIG4, ADD3, PSD3, CHI3L2, ATP2A2, SC5D, CS, ZMAT3, SORD, ANO1, SPIN1, PICALM, PHC1, EPB41L2, LRRC17, MEF2A, ASRGL1, RETSAT, STAG3, IQGAP2, NACC2

Decreased expression (250):
LSM5, DEGS1, CEP15, JCHAIN, NVL, EIF1AY, NETO2, LXN, CXCL14, IFI27, SRGN, SCGB2A2, AQP3, HSPA2, NEFH, INSM1, GRB7, RTN2, CAVIN3, CGRRF1, CSTA, AGTR1, CXCL5, ADH1B, FKBP11,
CYP1B1, PTGER4, DDX3Y, TGFBR3, CCL5, APOD, PLGRKT, CLEC3B, XCL1, TAC1, HTATIP2, MCOLN1, GREM1, PIP, FGFR1, TXNDC9, RAI14, IFIT1, NXT2, ARHGAP29, NKG7, MCAM, CTSW, ENPP2, PENK,
SLAMF7, HMGCS1, GOLGA8H, CST7, LACTB2, THBS1, KLF11, GRN, PCOLCE2, CANT1, PFDN4, GGCT, DOCK4, COCH, G3BP1, KRT14, CXCL12, GPR183, CCN3, SELENBP1, TSPAN15, CALML5, FAM30A, TUBA4A, CXCL6,
COMP, PLA2G4C, COL14A1, LAMP3, PPP2R3C, PDCD4, KRT20, FASN, INA, E2F2, PARP8, DCLK1, CRYAB, FRZB, PLAGL1, FABP4, PPA2, ELOVL4, STAT4, LGALS4, CMAHP, RPS4Y1, THBD, HSD17B11, MX1,
ZNF329, IRF7, CD8A, CST6, ADIRF, TSPYL5, RELN, SEZ6L2, SLC38A6, ME1, UROD, CUTA, PUF60, PON3, CALML3, NAPA, CXCL13, SPON2, LORICRIN, GALC, NELL2, ASS1, EOGT, PPP2R3A, ADRA2A,
ENPP4, ADO, ARMCX1, LIMK2, SV2C, VEGFA, LSP1, THAP10, KDM5D, RORA, ADGRF5, GBA1LP, COXFA4L2, KLK5, CFH, KMO, HSPA13, TNFRSF25, AZGP1, NEDD9, LUM, PLXNC1, FCGR2B, PSMD10, TOX3,
SUPV3L1, STK10, SLCO4C1, HSPA1A, SDC1, LGALS1, ARMCX6, CCDC59, RLIG1, SLIT1, MPDZ, SOCS5, DSC1, NRBF2, LYRM1, EPB41L3, DCN, LPAR1, CFD, RUNX3, TBC1D15, AMH, EAF2, KRT2, GPR137B,
MAB21L2, PWP1, H2BC12, CD96, PTBP2, STMN2, CLGN, MATN2, PAPSS2, NSG1, GAS6, TNFRSF17, VPS41, OSBPL8, P2RY14, MEN1, HBD, HCLS1, CHFR, FBXO28, WASHC3, VWA5A, CD1E, PTGS2, PDGFD,
PPIE, ADAMTS1, IFNG, PGAP3, STX4, AGRN, TMX4, FSCN1, RAPGEF5, TSPAN4, CCL19, MX2, RNH1, MMRN1, LCE2B, PPIP5K2, TARP, MBL2, MXRA5, RABAC1, UGT2B4, CXCL11, CTSK, CLIC2, KRT7,
CLDN8, CSTF2T, ZNF140, USP9Y, SELE, CCL23, RECK, GATA6, CLIC5, TM2D3, BICRAL, MINDY3, DNAJC6, CRIP2, LSM2, CHRDL1, TUFT1, IGFBP4, SPRED2, SLC25A38, TRIM36, EPYC, UCHL1, RP2, MLH1
